Gene list: GSE189653,GSE203344 5 V 3 FLUOXETINE MOUSE
Species: Mus musculus
Database: Enrichr library RummaGEO DrugPerturbations 2025
Study: GSE189653, GSE203344
Set type: genes differentially expressed after treatment with a drug or compound
Resource: https://rummageo.com/

Up-regulated or higher (977):
Grp, Dcc, Abcc9, Abhd17b, Abhd17c, Abhd5, Ablim3, Acaca, Acat1, Ackr1, Actg1, Adam10, Adam12, Adam19, Adamts12, Adamts17, Adamts18, Adamts20, Adamtsl3, Adcyap1, Adgrb3, Adgrg1, Adgrl3, Afap1, Aff2,
Agk, Agps, Akap7, Akt3, Aldh1a3, Alg10, Alg2, Alk, Amdhd1, Amer1, Amz2, Angptl4, Ankfn1, Ankrd44, Apaf1, Apba1, Apc, Apcdd1, Aplnr, Appbp2, Arf4, Arhgap11a, Arhgap28, Arid2, Arpc5,
Arrdc4, Ash2l, Aspdh, Aspm, Asxl3, Atat1, Atg12, Atoh1, Atp11b, Atp13a5, Atp4a, Atxn10, Atxn7l3b, Aurkb, Avpr1a, Azin1, B3gat2, B3glct, B3gnt7, B4galt6, Bace2, Bach2, Bak1, Barx2, Bcl2l11,
Bcl6b, Bcl7a, Bdh1, Bex4, Bgn, Birc5, Bloc1s6, Bpnt2, Brd2, Brinp3, Brwd3, Bub1, Bzw1, Bzw2, C1galt1, C1qtnf6, Cacng4, Calcrl, Calu, Camk4, Camsap3, Carmil1, Carmil3, Cask, Casp2,
Casp3, Casp7, Casr, Cav1, Ccdc50, Ccdc80, Ccdc85a, Ccna2, Ccnb1, Ccni, Cd1d1, Cd200, Cd24a, Cd276, Cd93, Cdc25c, Cdc42, Cdc6, Cdca2, Cdca3, Cdca7l, Cdca8, Cdh11, Cdh13, Cdh4,
Cdh6, Cdh8, Cdk1, Cdk2, Cdk4, Cdk6, Cdkl2, Cdv3, Cemip, Cemip2, Cenpa, Cenpe, Cenpf, Cenpi, Cenpn, Cenpq, Cenpt, Cep170, Cep55, Cfl1, Chaf1b, Champ1, Chfr, Chl1, Chml,
Chmp2b, Chp2, Chrna3, Cilk1, Cip2a, Ckap2, Ckap2l, Ckap4, Clasp1, Clcf1, Clec14a, Clec1a, Clip3, Clmp, Cmpk1, Cnot6, Cnot9, Cnrip1, Cntn1, Cntn5, Col15a1, Col22a1, Col23a1, Col3a1, Col4a1,
Col5a2, Col8a1, Col9a1, Cpsf2, Cracd, Creb3l1, Crmp1, Cs, Csnk2a1, Csnk2b, Csrp2, Ctdspl2, Ctnnb1, Ctnnbip1, Ctnnd1, Ctps1, Ctsk, Cttnbp2nl, Cxadr, Cxcr4, Cxxc4, Cyb5r3, Cybrd1, Cyp2r1, Cyp51,
Daam1, Dab2, Dach2, Dag1, Dbf4, Dcaf7, Dcakd, Dcbld2, Dchs1, Dck, Dclk2, Dcx, Ddah1, Ddah2, Ddx11, Ddx21, Dennd2c, Dera, Desi2, Dgkk, Dhcr7, Dhrs13, Dhx57, Diaph3, Dicer1,
Dlg5, Dlgap5, Dll3, Dmrta1, Dmrtb1, Dnmt3a, Dok4, Dok5, Dpysl3, Dpysl5, Dr1, Draxin, Dscam, Dtx4, Dusp2, Dvl3, Dync1li1, Dyrk2, E2f8, Ecscr, Ect2, Eda, Ednra, Ednrb, Eef1a1,
Eeig2, Efna2, Egfr, Eif3j1, Eif3l, Eif4e2, Eif4g2, Elavl4, Elovl2, Elovl4, Elovl6, Emid1, Eml4, Eml6, Emp2, Enox2, Enpp6, Epb41l2, Epb41l4a, Epha3, Eprs1, Erc1, Erh, Erln, Esam,
Ets1, Etv6, Evl, Exo1, Ezh2, F2r, Faap100, Fabp5, Fabp7, Fads2, Fam111a, Fam124a, Fam167a, Fam168a, Fam184b, Fam193a, Fam3c, Fam78b, Far2, Fat4, Faxc, Fblim1, Fbn1, Fbxl7, Fem1b,
Fgd1, Fgd4, Fgf13, Fhl1, Fignl1, Fkbp1b, Flna, Foxk2, Foxm1, Frem2, Frmd3, Frmd4a, Fstl5, Fut8, Fxyd6, Fxyd7, Fyn, Fzd6, G6pc2, Galntl6, Gap43, Gapvd1, Gdpgp1, Gja4, Gjd2,
Gjd3, Glce, Glra2, Gm2a, Gmeb1, Gnai3, Gnao1, Gnb1, Gnb4, Gng12, Gng2, Gng3, Gng4, Gnptab, Golm2, Gpc2, Gphn, Gpr173, Gpr21, Gpr85, Gprin1, Gpx7, Grem1, Grik1, Grin3a,
Grip1, Gsk3b, Gsto1, Gtf2h5, Gyg1, H3-3A, H3-3B, Hacd1, Hapln1, Hapln3, Haspin, Hcfc1r1, Hcn4, Hdac6, Hectd2, Heyl, Hfm1, Hip1, Hivep3, Hmgb2, Hmgb3, Hmgcr, Hmgcs1, Hmgcs2, Hmgn2,
Hmmr, Hnrnpa1, Hpse, Hs2st1, Hs3st5, Hsbp1, Hsd17b7, Hycc1, Id2, Ide, Idh1, Idi1, Ido2, Ifi30, Ifnar1, Ifngr2, Igf1, Igf2bp2, Igfbpl1, Igsf10, Igsf3, Il17rd, Il23a, Il2rg, Inpp5f,
Insm1, Iqgap1, Iqgap3, Ireb2, Irgq, Irs4, Isoc1, Itga1, Itgal, Itgb1, Itpr2, Jarid2, Jazf1, Jmjd4, Jpt2, Elk3, Kcnh8, Kcnk9, Kcp, Kctd20, Kctd5, Kdm1a, Kdm1b, Kdm2b, Kdr, Khdrbs2,
KIAA1549L, Kif11, Kif14, Kif15, Kif18a, Kif18b, Kif20a, Kif20b, Kif21b, Kif23, Kif2c, Kif3b, KIF4A, Klf6, Klf7, Klf8, Klhdc10, Klhl14, Klhl23, Klhl5, Knl1, Knop1, Kntc1, Kpna2, Krt19,
L1cam, L3mbtl1, L3mbtl3, L3mbtl4, Lama4, Lamc1, Lancl2, Lasp1, Lats1, Lcorl, Ldlrad3, Lefty2, Lhfpl3, Lig3, Lims1, Lin7c, Lingo2, Lmbr1, Lmnb1, Lox, Lpcat1, Lpl, Lrrn4, Lrp8, Lrrc3,
Lrrc42, Lrrc8b, Lsm11, Lss, Ly75, Macroh2a2, Maged2, Magee2, Maoa, Map1b, Map3k1, Map3k9, Map4k4, Map6, Mapk1ip1l, Mapk7, Mapk8, Mapkbp1, Mapre1, Mapre2, Marchf1, Marchf4, Marchf6, Marcks, Marcksl1,
Mark3, Masp1, Mastl, Matcap1, Mb21d2, Mblac2, Mc5r, Mcm3, Mcm6, Mcts2, Mcu, Mdga2, Med19, Meiosin, Memo1, Mex3a, Mfap3, Mfap4, Mgat4b, Mims2, Minar2, Mindy3, Mki67, Mkrn3, Mllt11,
Mmp16, Mmp25, Mmrn1, Mospd3, Mpp2, Mpzl1, Msantd3, Mtpn, Muc1, Myadm, Mycl, Mycn, Mylk2, Myo16, N4bp2, Nasp, Nav1, Nav2, Nav3, Ncam1, Ncam2, Ncan, Ncapg, Ncaph, Nckap1,
Nckap5, Ndnf, Ndst1, Nectin3, Nedd4, Negr1, Neil3, Neo1, Neto2, Neurod2, Nexmif, Nf2, Nfib, Nhlh1, Nhs, Nhsl1, Nid1, Nkain3, Nkap, Nkiras2, Nlgn3, Nln, Nlrc3, Nnat, Nol10,
Myc, Nol4l, Nol9, Nos2, Nova1, Npas3, Npnt, Nras, Nrip1, Nrm, Nrxn1, Nsd2, Nsdhl, Nt5dc2, Ntm, Nudt15, Nutf2, Nwd2, Nxpe4, Nxph1, Nyap2, Ogfr, Opcml, Otogl, Oxct1,
P2rx2, Pabpc1, Pak1ip1, Palm3, Pank3, Panx1, Pag1, Pappa2, Parp11, Parp6, Parp8, Parvb, Pbk, Pbrm1, Pcdh11x, Pcdh15, Pcdh17, Pcdh18, Pcdh19, Pcdha1, Pcdha12, Pcdha3, Pcdha5, Pcdhac2, Pcgf3,
Pclaf, Pcyt1b, Pde4d, Pdgfra, Pdha1, Pdhx, Peli1, Peli2, Pelp1, Pex19, Pgap1, Pgm2l1, Phf14, Phtf2, Piezo2, Pif1, Pigw, Pimreg, Pitpnc1, Pkia, Pla2g3, Pla2g4e, Plaa, Plp2, Plppr1,
Plppr5, Plxna1, Pmf1, Pmvk, Pnma3, Polr2d, Postn, Ppfibp1, Ppic, Ppp1r14c, Ppp1r18, Ppp3cb, Prc1, Prep, Prkcg, Prkx, Prmt5, Prmt8, Prokr2, Prr11, Prr3, Prr36, Prrc1, Prrg3, Prrt4,
Prss35, Psmd8, Psme1, Ptger3, Ptger4, Ptgfrn, Pth2r, Ptma, Ptn, Ptp4a1, Ptprz1, Pum3, Purg, Rab10, Rab11a, Rab3d, Rabif, Rac3, Racgap1, Rad51ap1, Rala, Ralgps2, Rap1b, Rap2a, Raph1,
Rassf10, Rassf9, Rbbp8, Rbm12, Rbm3, Rbms1, Rcor2, Reep1, Reep5, Rev3l, Rflnb, Rfx7, Rgs17, Rgs5, Rhoa, Rhoc, Rhoj, Rimklb, Rnasel, Rnd3, Rnf122, Rnf138, Rnf144a, Rnf180, Rnf2,
Rnf38, Robo1, Robo2, Rpl5, Rps4x, Rps6ka6, Rras2, Rrm2, Rsad1, Rsu1, Rtl9, Runx1t1, Samd12, Samd14, Samd8, Sapcd2, Scai, Scmh1, Scml2, Sdk1, Sec23a, Sec24a, Secisbp2l, Selenoh, Selenov,
Sema3a, Sema3c, Sema3d, Sema5a, Sema6a, Sephs1, Sephs2, Sla, Septin3, Sertad4, Sestd1, Setd5, Sfrp1, Sfrp2, Sgo1, Sh3bgrl, Sh3d19, Sh3glb1, Sh3rf3, Sh3yl1, Shcbp1, Shroom2, SI, Siah3, Sike1,
Ska1, Slc16a1, Slc16a14, Slc16a2, Slc16a7, Slc17a8, Slc1a4, Slc22a3, Slc24a3, Slc30a10, Slc31a1, Slc35f2, Slc35f5, Slc38a5, Slc39a6, Slc39a8, Slc40a1, Slc41a2, Slc44a5, Slc6a15, Slc7a3, Slc7a1, Slco1c1, Slco5a1, Slit2, Sltm,
Smad2, Smap1, Smarce1, Smc2, Snap29, Snap91, Sncaip, Snx4, Sobp, Socs2, Sox11, Sox12, Sox3, Sox4, Sox5, Sox6, Sox7, Spast, Spc25, Spef1, Spry1, Sptlc2, Sqle, Srd5a1, Srgap1,
Srgap2, Srl, Srrm4, Srsf12, Ssh2, Ssr2, St3gal1, St8sia2, Stag3, Stam, Stard7, Stk32b, Stmn2, Stmp1, Stradb, Stx7, Sucnr1, Sybu, Syn3, Tacc2, Tacc3, Tagln2, Tbc1d16, Tcerg1l, Tcf7l2,
Tcfl5, Tdg, Tead2, Tes, Tet1, Tet3, Tex15, Tfpi, Tgfb1i1, Tgfb2, Thsd7b, Ticrr, Tk1, Tktl1, Tmem100, Tmem117, Tmem127, Tmem150c, Tmem156, Tmem164, Tmem167, Tmem169, Tmem178b, Tmem18, Tmem181a,
Tmem182, Tmem183a, Tmem196, Tmem223, Tmem35a, Tmod2, Tmod3, Tmsb10, Tnc, Tnfaip1, Tnfrsf19, Tnr, Tnrc18, Top2a, Tor1aip2, Tpbg, Tpgs2, Tpm4, Tpx2, Traf3, Traf4, Trib2, Trip13, Trpc5, Trpt1,
Tshr, Tspan12, Tspan6, Ttk, Ttc13, Ttc28, Ttl, Tuba1a, Tubb4a, Tusc1, Txn1, Ubap2l, Ube2c, Ube2d1, Ube2g1, Ube3c, Uchl3, Uck2, Uhrf1, Ulbp1, Ulk2, Usp22, Usp43, Usp46, Usp6nl,
Vangl2, Vash1, Vash2, Vcam1, Vcan, Vcf2, Vps36, Vsig10l, Vsig2, Vwce, Wdr1, Wdr26, Wdr5, Wdr77, Wiz, Wnt5a, Xkr4, Xpr1, Ybx1, Ybx3, Yes1, Ywhae, Zbed3, Zbed4, Zbtb34,
Zc2hc1a, Zdbf2, Zdhhc12, Zdhhc2, Zdhhc21, Zdhhc9, Zfand2a, Zfp354c, Zfp41, Zfp422, Zfp46, Zfp488, Zfp512b, Zfp518b, Zfp57, Zfp608, Zfp618, Zfp704, Zfp711, Zfta, ZNF282, ZNF362, Znrf2, Zscan21, Zyg11b

Down-regulated or lower (947):
6430548M08Rik, Aak1, Aass, Abcc5, Abcf2, Abcf3, Abcg1, Abhd12, Abhd14b, Ablim2, Abt1, Abtb1, Acad8, Acap2, Acot11, Acot13, Acp6, Acsl6, Actr8, Acvr1c, Acy1, Acyp1, Adamtsl4, Adamtsl5, Adcy9,
Adgrf4, Adi1, Adk, Adprm, Adra1d, Adss1, Aebp2, Afap1l1, Afg1l, Aggf1, Agmo, Ago4, Ahcyl2, Ahnak, Aifm3, Ak3, Akap8l, Aktip, Aldh2, Aldh3b1, Aldh6a1, Aldh7a1, Aldoa, Alox12b, Amacr,
Amigo1, Amt, Anapc13, Anapc2, Ankrd33b, Anks3, Ankub1, Ankzf1, Anln, Ano3, Anxa11, Anxa5, Anxa7, Aopep, Ap3m2, Aplp1, Apod, App, Arfgef2, Arhgef10, Arhgef17, Arhgef19, Arhgef25, Arhgef3, Arhgef4,
Arid1b, Ark2n, Arl2, Arsg, Aspa, Aspg, Atf6, Atg13, Atg14, Atmin, Atp10a, Atpaf1, Aurkaip1, Aven, B3galnt2, B3galt5, Bag5, Baiap2, Baz1b, Bbs2, Bbx, Bcap29, Bcl2l2, Bcl7b, Bhlhe40,
Bhlhe41, Bicral, Bin1, Borcs6, Brap, Brms1l, C1qa, C1qb, Ca12, Ca14, Ca2, Calcoco1, Camkk1, Cap2, Capn1, Carns1, Cavin1, Cbr3, Cbx7, Ccdc12, Ccdc136, Ccdc137, Ccdc149, Ccdc28a, Ccdc85b,
Ccdc9, Ccdc92, Ccdc92b, Ccnt2, Ccp110, Cd274, Cd6, Cd82, Cdadc1, Cdc14b, Cdc37, Cdh19, Cdip1, Cdk9, Cdr2, Cds2, Cebpa, Cep104, Cep97, Cfap298, Cfap418, Cfap97, Cfh, Cgrrf1, Chchd7,
Chdh, Chi3l1, Chmp3, Chmp4b, Chp1, Chrd, Ciao1, Cideb, Cldn10, Clec16a, Clic6, Clmn, Clpb, Clu, Cmc2, Cnnm1, Coa5, Coa6, Cog6, Commd6, Copg1, Copz2, Coq2, Coq8a, Cox17,
Cox5b, Cpeb1, Cpeb3, Cpne9, Crebl2, Crebrf, Crebzf, Crim1, Crocc, Cry2, Cryab, Cryzl1, Csf1, Csrp1, Cst6, Ctnna1, Ctso, Ctss, Ctsz, Cutc, Cyb561d1, Cyb5d1, Cyfip2, Cyld, Cyp19a1,
Cys1, Daam2, Dazap2, Dbndd2, Dcaf8, Dcph1, Dctn1, Dcun1d2, Ddi2, Ddit3, Ddn, Ddrgk1, Ddx23, Dennd5a, Deptor, Dexi, Dgkz, Dhrs3, Dhrs7, Dhx38, Diaph1, Dkk3, Dlg1, Dlk1, Dmtf1,
Dnaja4, Dnajb2, Dnajc15, Dnajc16, Dnajc27, Dnajc28, Dnajc3, Dnm1, Dock5, Dok3, Gpt, Dpp7, Dpy19l1, Drap1, Drc7, Dstyk, Dtnbp1, Dusp28, Dync1li2, Dzank1, E2f6, Eeig1, Efcab12, Efcab14, Efemp1,
Efhd2, Eif5a2, Emc1, Eno2, Enpp2, Enpp4, Enpp5, Ensa, Entpd3, Hlf, Nbl1, Epdr1, Ephx1, Epop, Epor, Erich3, Ermn, Espn, Etfrf1, Etnppl, Ets2, Etv3, Eva1a, Evc2, Evi2a,
Exd2, Ezh1, Fah, Faim2, Fam107a, Fam120b, Fam13c, Fam174a, Fam234b, Fam78a, Fbxl12, Fbxl3, Fbxo2, Fbxo32, Fbxo33, Fbxo44, Fgfr1op2, Fis1, Fkbp2, Flt3l, Flywch1, Fmn1, Fn3k, Fn3krp, Foxo4,
Frmd6, Fryl, Fth1, Fuom, Fxr2, Fxyd1, Fxyd3, Fyco1, Gaa, Gabarapl1, Gabrd, Gad1, Gadd45b, Galnt16, Galnt6, Gapdhs, Gatm, Rgs16, Gfod1, Gga3, Ghitm, Git1, Gjb6, Gls2, Glt8d2,
Glul, Gmpr, Gne, Got1, Gpank1, Gpat3, Gpld1, Gpnmb, Gpr37, Gpr62, Gpx4, Grhpr, Gripap1, Gskip, Gstk1, Gstt1, Gtf2f1, Gzf1, H2aj, H6pd, Habp4, Hadhb, Hapln2, Hapln4, Hax1,
Hddc3, Hdhd2, Heph, Herpud1, Hgsnat, Hhatl, Hipk4, HLA-DQA1, Hnrnph3, Hnrnpm, Hsd17b8, Hsf4, Hspa1a, Hspa5, Hspb1, Hsph1, Idh3b, Idua, Ier5, IFI27L2, Ift172, Ift80, Igf1r, Imp3, Igfbp6,
Igfn1, Il15ra, Il17ra, Il17rb, Il33, Ilrun, Impact, Inafm1, Inafm2, Ino80b, Insig2, Ipo8, Iqck, Irf1, Isca1, Iscu, Itch, Itgav, Itgb2, Itih3, Itm2c, Itpka, Itprid2, Jade1, Jade2,
Jakmip3, Josd2, Jph1, Jund, Kat14, Katnal1, Kazald1, Kbtbd11, Kcnab1, Kcnab2, Kcnab3, Kcnc2, Kcnh1, Elk1, Kcnj13, Kcnj9, Kcnk13, Kcnq2, Kctd10, Kctd2, KIAA1217, KIAA2012, Kif13b, Mpp1, Kif21a,
Kif5a, Kifbp, Kirrel2, Kl, Klc4, Klhdc7a, Klhl34, Krt80, L2hgdh, Lag3, Lancl1, Lap3, Laptm4b, Larp6, Ldb3, Ldhb, Ldhd, Letm2, Lgi4, Lin52, Lmbrd1, Lonp2, Lonrf1, Lonrf3, Lpgat1,
Lrg1, Lrp11, Lrrc1, Lrrk2, Lsm14a, Ltk, Lysmd2, Lyst, Lzts3, M6pr, Macrod1, Man2a2, Mansc1, Maob, Map1a, Map2k1, Map2k7, Map3k4, Map7, Mapk10, Mapk11, Mapk14, Mapk8ip2, Marf1, Mat2b,
Mbd2, Mcfd2, Mcoln1, Mdh1, Med28, Medag, Mepce, Mettl21a, Mettl25b, Mettl3, Mfrp, Mical2, Mink1, Mkks, Mkx, Mllt6, Mmaa, Mmut, Mob2, Mocos, Morf4l1, Mpdz, Mppe1, Mroh5, Mrpl45,
Mrpl48, Mrps14, Mrtfa, Msrb2, Mt3, Mta3, Mtarc2, Mtln, Mtmr12, Mttp, Mvp, Mycbpap, Myh7, Myh7b, Myh9, Myo1d, Myo5c, N4bp2l1, Naaa, Nagpa, Napepld, Naxe, Ncaph2, Nckipsd, Ncs1,
Ndrg1, Ndrg2, Ndufa13, Ndufa2, Ndufa6, Ndufb10, Ndufb4, Ndufs6, Nfe2l1, Nfe2l2, Nkx6-2, Nmnat3, Nmral1, Nmt1, Noc2l, Arc, Npc1, Npr2, Nptx1, Nr1d2, Nr1h3, Nrip2, Nrsn2, Nsf, Ntaq1,
Ntn5, Nudc, Nudt7, Nudt9, Numb, Nxf1, Nxpe3, Oard1, Ogdhl, Ogfod1, Olfml1, Ostm1, Otud1, Otud5, Otud7a, Otud7b, Oxr1, P3h4, P4ha2, P4htm, Pacsin1, Pacsin2, Pals1, Pank4, Pbx2,
Pbxip1, Pcbd2, Pcgf1, Pcgf5, Pcmt1, Pcnt, Pcnx2, Pcolce2, Pdcd7, Pde8a, Pdk4, Pdlim1, Pdp1, Pef1, Peli3, Per2, Per3, Pex5l, Pfdn2, Pfdn5, Pfkl, Pfkm, Pgap6, Pgrmc2, Phaf1,
Phf1, Phlpp1, Phospho1, Phyhd1, Phyhip, Pi4k2a, Pi4ka, Pigk, Pigz, Pik3ip1, Pink1, Pip4k2a, Pip4k2c, Pip4p1, Pip5k1b, Pithd1, Pitpnm3, Pkm, Pak1, Pkp2, Plaat3, Plcl1, Plec, Plekha3, Plekha6,
Plekhb1, Plekhh1, Plekhh2, Plekhm2, Plekhm3, Plin3, Plk5, Plpbp, Pls1, Plscr2, Pmm1, Pmpcb, Pnpla7, Pnrc1, Poglut1, Pop5, Ppcdc, Ppef2, Ppfibp2, Ppie, Ppip5k1, Ppl, Ppm1a, Ppm1k, Ppp1r11,
Ppp1r12c, Ppp1r14a, Ppp1r37, Ppp1r9b, Ppp4r4, Pptc7, Prdx5, Prelp, Prg4, Prkag1, Prkar1a, Prkar1b, Prkcd, Prkcz, Prnp, Prodh, Prpf6, Prr13, Prr18, Prss53, Prxl2b, Psat1, Psmb8, Psmc5, Pstpip2,
Ptgds, Ptgr2, Ptgs2, Qdpr, Rab11fip4, Rab24, Rab28, Rab37, Rab3gap1, Rabep2, Rabl6, Rad51d, Ralbp1, Rap1gap2, Rapgef4, Rasgef1a, Rasgrf1, Rbbp5, Rbl2, Rcan2, Rdm1, Relt, Renbp, Retsat, Rex1bd,
Rexo4, Rffl, Rida, Rilpl1, Rims3, Rnaseh1, Rnf112, Rnf114, Rnf166, Rnf167, Rnf220, Rnf227, Rnf6, Rnf7, Rnh1, Rpl13a, Rpl26, Rpl35a, Rpl36a, Rps17, Rps21, Rreb1, Rrp1, Rskr, Rtkn,
Rtn4rl1, Rufy1, Rundc1, Ruvbl1, Rxra, S100a1, Cabp1, S1pr1, Safb2, Samm50, Sart1, Sart3, Sbds, Scara3, Scn1b, Scn2b, Scn4b, Scn8a, Scrn3, Sdcbp, Sdf4, Sdha, Sec11c, Sec14l2, Sec14l5,
Septin4, Septin8, Sertad1, Setd7, Setmar, Sfi1, Sfrp5, Sft2d1, Sft2d2, Sgsm1, Sh2d5, Sh3bp1, Sik3, Siva1, Slc19a2, Slc23a2, Slc24a2, Slc25a37, Slc30a9, Slc35b4, Slc35f3, Slc39a14, Slc39a2, Slc50a1, Slc71a2,
Slc7a14, Slirp, Smad3, Smarca2, Smco3, Smim12, Smoc2, Smpd4, Snap25, Snph, Snrnp70, Sntb2, Snx1, Snx19, Snx33, Soat1, Socs5, Sod1, Sort1, Sowahb, Spart, Spice1, Spred1, Sqstm1, Srp14,
Srp68, Srp9, Srrt, Srsf9, Srxn1, Stac2, Stard10, Stard3, Stip1, Stk38l, Stx16, Stx18, Stx4a, Stxbp3, Suds3, Sugct, Sun2, Supt4a, Supt6, Surf1, Svip, Syde1, Syf2, Synj1, Synj2,
Syt11, Tacc1, Taf1a, Taf6, Tagln3, Tapbpl, Tbc1d17, Tbc1d22a, Tbc1d9b, Tcea2, Tdrd7, Tdrp, Tef, Tesc, Tex2, Tfdp2, Tgm2, Them6, Tinagl1, Tm2d3, Tm9sf2, Tmcc1, Tmed4, Tmem106c, Tmem126b,
Tmem144, Tmem14a, Tmem185a, Tmem192, Tmem268, Tmem276, Tmem278, Tmem59, Tmem63a, Tmem64, Tmem80, Tmem9b, Tmod1, Tnfaip6, Tnk2, Tnnt1, Tom1l2, Tomm34, Tomm5, Tor3a, Tpi1, Tpp1, Tppp, Tprg1l, Tprkb,
Trh, Trim66, Trip10, Trpc6, Trpm2, Tsnax, Tspyl1, Tspyl2, Ttc33, Ttc39b, Ttc7b, Ttll11, Ttll7, Txndc15, Tyro3, Uap1l1, Ubxn11, Ucp3, Unc50, Unc80, Upf2, Upp2, Uqcc2, Uqcc3, Urod,
Use1, Usp19, Usp2, Usp30, Usp35, Usp48, Usp54, Vcf1, Vill, Vps11, Vps33a, Vti1b, Wasl, Wdr45, Wee1, Wipf2, Wipf3, Wrnip1, Xbp1, Xpo7, Ypel2, Ypel3, Ypel4, Yy1, Zbtb11,
Zbtb4, Zbtb40, Zbtb7a, Zc2hc1c, Zc3h18, Zdhhc14, Zdhhc17, Zfp106, Zfp296, Zfp367, Zfp622, Zfp664, Zfp692, Zkscan14, Zmym1, ZNF180, ZNF280B, ZNF831, Znfx1, Znhit3, Zscan26, Zswim9
